# LJP009 MCF7 24H-MLN-8054-0.12

Organism: Homo sapiens
Source: Enrichr library LINCS L1000 Chem Pert
Set type: genes differentially expressed after treatment with a drug or compound
Resource: https://clue.io/

Up-regulated or higher (43):
ANXA3, KRT6B, TFF1, PSMB8, GCH1, FN1, DACH1, BASP1, PLK2, SPRR1A, SEL1L3, TRIM37, BCAS3, CDKN1A, SERPINE2, ZMAT3, DDX3Y, CST3, TM4SF1, CEACAM1, KRT16, S100A2, KRT6A, GRIA2, RPS4Y1,
H2BC21, TPD52L1, SCARB1, LY6D, TRIM16, PLCB1, P3H2, DDIT4, SERPINB1, CSTA, ALDH1A1, SPRR2B, SPRR1B, FOSL1, TACSTD2, MYO10, DCLK1, KRT14

Down-regulated or lower (23):
- ISG15 (ISG15 ubiquitin like modifier)
- TCEAL9 (transcription elongation factor A like 9)
- TMSB15A (thymosin beta 15A)
- MAPKAPK5 (MAPK activated protein kinase 5)
- UBE2C (ubiquitin conjugating enzyme E2 C)
- NPRL2 (NPR2 like, GATOR1 complex subunit)
- CDK1 (cyclin dependent kinase 1)
- TMEM38B (transmembrane protein 38B)
- PROM1 (prominin 1)
- GREM1 (gremlin 1, DAN family BMP antagonist)
- CA2 (carbonic anhydrase 2)
- RGS1 (regulator of G protein signaling 1)
- TM9SF3 (transmembrane 9 superfamily member 3)
- NEMP1 (nuclear envelope integral membrane protein 1)
- FBXL12 (F-box and leucine rich repeat protein 12)
- FCGBP (Fc gamma binding protein)
- VGLL4 (vestigial like family member 4)
- EIF1AX (eukaryotic translation initiation factor 1A X-linked)
- IFIT1 (interferon induced protein with tetratricopeptide repeats 1)
- XIST (X inactive specific transcript)
- PLAU (plasminogen activator, urokinase)
- LSM5 (LSM5 homolog, U6 small nuclear RNA and mRNA degradation associated)
- EVI2A (ecotropic viral integration site 2A)
